Set: Dimethyl fumarate_HOP62
Species: Homo sapiens
Database: Harmonizome dataset Tahoe Therapeutics Tahoe 100M Perturbation Atlas
Description: Dimethyl fumarate perturbation in HOP62 cell line (Tahoe Therapeutics)
Set type: drug perturbation
Association: gene-drug perturbation associations by differential expression of gene following drug perturbation
Measurement: gene expression by RNA-seq

Increased expression (100):
GAPDH, GBE1, UACA, SEPTIN9, TRIO, SLC6A6, FNDC3B, SIPA1L3, MCL1, NAV2, FLNA, DUSP6, MYH9, PRELID2, SERPINE1, MSN, CD44, PCBP3, GOLGA4, SHB, FNIP1, SMAD3, PABPC1, POLR2A, RFX8,
CD109, KLF7, LOC112694756, SBF2, NGLY1, ANKRD12, RB1CC1, KPNA4, COL6A2, ABL2, OGA, TMF1, BACE2, FLNB, PPFIBP1, YEATS2, ITPR3, TGFBI, EPN2, CDK19, PLEC, ESYT2, TNS1, RTN4, DNMBP,
SP3, PRKRIP1, PDE10A, AGRN, CAMTA1, JARID2, CENPF, AKAP9, GOLGB1, SRRM2, GRB10, MIS18BP1, SPRED1, LPIN2, ANGPTL4, FAM13A, EFNA5, DOT1L, FAM219A, ENO1, HSP90AB1, SYAP1, TXNIP, CEP192, SDC4,
FAM114A1, ARFGEF3, ITGA2, RND3, PRRC2A, TBC1D23, TGFBR2, ACTN1, METTL15, DSCAM, RNF220, SNRNP200, HIVEP2, POM121, KDM2A, AGAP1, TAS2R14, SUPT6H, PHC2, SEC23A, MARCHF7, RUNX1, PTPRM, BBX, DDIT4

Decreased expression (100):
- VIM (vimentin)
- TMSB10 (thymosin beta 10)
- IGF2 (insulin like growth factor 2)
- MYO10 (myosin X)
- EXT1 (exostosin glycosyltransferase 1)
- FN1 (fibronectin 1)
- CXCL8 (C-X-C motif chemokine ligand 8)
- HSPA5 (heat shock protein family A (Hsp70) member 5)
- HMGA2 (high mobility group AT-hook 2)
- RAI14 (retinoic acid induced 14)
- COL5A1 (collagen type V alpha 1 chain)
- AHNAK (AHNAK nucleoprotein)
- ASPH (aspartate beta-hydroxylase)
- CDH13 (cadherin 13)
- HSP90B1 (heat shock protein 90 beta family member 1)
- ERO1A (endoplasmic reticulum oxidoreductase 1 alpha)
- CALM1 (calmodulin 1)
- PTMA (prothymosin alpha)
- CLMP (CXADR like cell adhesion molecule)
- NALF1 (NALCN channel auxiliary factor 1)
- PLOD2 (procollagen-lysine,2-oxoglutarate 5-dioxygenase 2)
- RPLP1 (ribosomal protein lateral stalk subunit P1)
- IER3 (immediate early response 3)
- CCND1 (cyclin D1)
- MAML3 (mastermind like transcriptional coactivator 3)
- CALR (calreticulin)
- P4HA2 (prolyl 4-hydroxylase subunit alpha 2)
- P4HA1 (prolyl 4-hydroxylase subunit alpha 1)
- FTL (ferritin light chain)
- TPT1 (tumor protein, translationally-controlled 1)
- INHBA (inhibin subunit beta A)
- GNB1 (G protein subunit beta 1)
- IGFBP3 (insulin like growth factor binding protein 3)
- PRSS23 (serine protease 23)
- NDRG1 (N-myc downstream regulated 1)
- TPM1 (tropomyosin 1)
- ANXA2 (annexin A2)
- PGK1 (phosphoglycerate kinase 1)
- TFRC (transferrin receptor)
- WSB1 (WD repeat and SOCS box containing 1)
- PKM (pyruvate kinase M1/2)
- DST (dystonin)
- S100A10 (S100 calcium binding protein A10)
- RPL35A (ribosomal protein L35a)
- RYBP (RING1 and YY1 binding protein)
- HNRNPU (heterogeneous nuclear ribonucleoprotein U)
- TPM4 (tropomyosin 4)
- MARCKS (myristoylated alanine rich protein kinase C substrate)
- MMP14 (matrix metallopeptidase 14)
- USP3 (ubiquitin specific peptidase 3)
- SLC25A36 (solute carrier family 25 member 36)
- ITGB1 (integrin subunit beta 1)
- PDIA3 (protein disulfide isomerase family A member 3)
- PTP4A2 (protein tyrosine phosphatase 4A2)
- QKI (QKI, KH domain containing RNA binding)
- SLC2A3 (solute carrier family 2 member 3)
- COL1A1 (collagen type I alpha 1 chain)
- PITPNC1 (phosphatidylinositol transfer protein cytoplasmic 1)
- NUCKS1 (nuclear casein kinase and cyclin dependent kinase substrate 1)
- TANC2 (tetratricopeptide repeat, ankyrin repeat and coiled-coil containing 2)
- PSMD14 (proteasome 26S subunit, non-ATPase 14)
- BICD1 (BICD cargo adaptor 1)
- ACTG1 (actin gamma 1)
- RAB31 (RAB31, member RAS oncogene family)
- CDK6 (cyclin dependent kinase 6)
- F3 (coagulation factor III, tissue factor)
- RPS24 (ribosomal protein S24)
- NFKB1 (nuclear factor kappa B subunit 1)
- PFKFB4 (6-phosphofructo-2-kinase/fructose-2,6-biphosphatase 4)
- ARHGAP22 (Rho GTPase activating protein 22)
- MKLN1 (muskelin 1)
- BCAT1 (branched chain amino acid transaminase 1)
- SPOCK1 (SPARC (osteonectin), cwcv and kazal like domains proteoglycan 1)
- BMPR2 (bone morphogenetic protein receptor type 2)
- FAM162A (family with sequence similarity 162 member A)
- PTPRG (protein tyrosine phosphatase receptor type G)
- ITPR2 (inositol 1,4,5-trisphosphate receptor type 2)
- LAMC1 (laminin subunit gamma 1)
- DYRK1A (dual specificity tyrosine phosphorylation regulated kinase 1A)
- ZFAND3 (zinc finger AN1-type containing 3)
- FOXP1 (forkhead box P1)
- RBPJ (recombination signal binding protein for immunoglobulin kappa J region)
- LAMB3 (laminin subunit beta 3)
- KCNQ5 (potassium voltage-gated channel subfamily Q member 5)
- CUX1 (cut like homeobox 1)
- TCF12 (transcription factor 12)
- SMURF2 (SMAD specific E3 ubiquitin protein ligase 2)
- DNER (delta/notch like EGF repeat containing)
- UGCG (UDP-glucose ceramide glucosyltransferase)
- RNF145 (ring finger protein 145)
- IMMP2L (inner mitochondrial membrane peptidase subunit 2)
- AKAP12 (A-kinase anchoring protein 12)
- SIPA1L1 (signal induced proliferation associated 1 like 1)
- ZBTB20 (zinc finger and BTB domain containing 20)
- KPNB1 (karyopherin subunit beta 1)
- DIAPH2 (diaphanous related formin 2)
- KHDRBS3 (KH RNA binding domain containing, signal transduction associated 3)
- NAMPT (nicotinamide phosphoribosyltransferase)
- LOX (lysyl oxidase)
- FBXO11 (F-box protein 11)
